# CPC006 HCC515 6H-rg 108-80.0

Organism: Homo sapiens
Source: Enrichr library LINCS L1000 Chem Pert
Set type: genes differentially expressed after treatment with a drug or compound
Resource: https://clue.io/

Up-regulated or higher (37):
- AAK1 (AP2 associated kinase 1)
- ACTL7B (actin like 7B)
- ACTL8 (actin like 8)
- AK2 (adenylate kinase 2)
- AKR7A3 (aldo-keto reductase family 7 member A3)
- ALG8 (ALG8 alpha-1,3-glucosyltransferase)
- ALMS1 (ALMS1 centrosome and basal body associated protein)
- AMDHD2 (amidohydrolase domain containing 2)
- AP2S1 (adaptor related protein complex 2 subunit sigma 1)
- ATXN1 (ataxin 1)
- BAHD1 (bromo adjacent homology domain containing 1)
- CASP10 (caspase 10)
- CCL17 (C-C motif chemokine ligand 17)
- CCL5 (C-C motif chemokine ligand 5)
- CD80 (CD80 molecule)
- CDC14B (cell division cycle 14B)
- CDC42 (cell division cycle 42)
- CES2 (carboxylesterase 2)
- CLN5 (CLN5 lysosomal BMP synthase)
- CNTN1 (contactin 1)
- COPZ2 (coat protein complex I subunit zeta 2)
- DNTTIP2 (deoxynucleotidyltransferase terminal interacting protein 2)
- EIF4B (eukaryotic translation initiation factor 4B)
- EPB41L2 (erythrocyte membrane protein band 4.1 like 2)
- GAR1 (GAR1 ribonucleoprotein)
- HADHA (hydroxyacyl-CoA dehydrogenase trifunctional multienzyme complex subunit alpha)
- IFNA2 (interferon alpha 2)
- NPRL3 (NPR3 like, GATOR1 complex subunit)
- PGRMC1 (progesterone receptor membrane component 1)
- PNLIPRP2 (pancreatic lipase related protein 2 (gene/pseudogene))
- POLR3G (RNA polymerase III subunit G)
- PROS1 (protein S)
- SEC61A2 (SEC61 translocon subunit alpha 2)
- SNHG20 (small nucleolar RNA host gene 20)
- SNTB2 (syntrophin beta 2)
- VIPAS39 (VPS33B interacting protein, apical-basolateral polarity regulator, spe-39 homolog)
- ZNF91 (zinc finger protein 91)

Down-regulated or lower (31):
- ACAA2 (acetyl-CoA acyltransferase 2)
- ADAM17 (ADAM metallopeptidase domain 17)
- AKAP13 (A-kinase anchoring protein 13)
- ATG9A (autophagy related 9A)
- AURKA (aurora kinase A)
- CALHM2 (calcium homeostasis modulator family member 2)
- CALU (calumenin)
- CMAS (cytidine monophosphate N-acetylneuraminic acid synthetase)
- COPZ1 (coat protein complex I subunit zeta 1)
- CREB3L1 (cAMP responsive element binding protein 3 like 1)
- DLEC1 (DLEC1 cilia and flagella associated protein)
- ETF1 (eukaryotic translation termination factor 1)
- EYA2 (EYA transcriptional coactivator and phosphatase 2)
- FERMT2 (FERM domain containing kindlin 2)
- FOXM1 (forkhead box M1)
- HLA-DMA (major histocompatibility complex, class II, DM alpha)
- IGFBP6 (insulin like growth factor binding protein 6)
- IL21R (interleukin 21 receptor)
- INF2 (inverted formin 2)
- ING1 (inhibitor of growth family member 1)
- KLHL9 (kelch like family member 9)
- NR3C1 (nuclear receptor subfamily 3 group C member 1)
- PTPRC (protein tyrosine phosphatase receptor type C)
- PTPRF (protein tyrosine phosphatase receptor type F)
- SYNRG (synergin gamma)
- TBC1D1 (TBC1 domain family member 1)
- TIPARP (TCDD inducible poly(ADP-ribose) polymerase)
- WASHC3 (WASH complex subunit 3)
- ZSCAN16 (zinc finger and SCAN domain containing 16)
- ZYX (zyxin)
- ZZEF1 (zinc finger ZZ-type and EF-hand domain containing 1)
